Organism: Homo sapiens
Source: Enrichr library Sciplex Drug Perturbation Signatures 2025
Set type: genes differentially expressed after treatment with a drug or compound
Resource: https://jaspar.elixir.no/

Up-regulated or higher (498):
CTNNA1, GNGT1, CPNE3, QSER1, PTMA, H3-3B, PTPRG, CLDN3, AGFG1, TGOLN2, SLC38A1, NEBL, GPR137C, SET, RBMS1, CSDE1, TMOD3, PPP1R12A, GTF3C4, MRPL13, ARHGAP35, TRIM37, TRPS1, CNOT4, CUL1,
RHOBTB3, IFI27, KDELR1, DOCK5, SAMD1, GINS2, ADRM1, DKC1, CDPF1, EMSY, VANGL1, XPO1, HSP90AB1, AMMECR1, GPC6, NFATC2IP, PHIP, RPL32, GOLM2, UBR2, DLG5, HNRNPK, EEF2, FGF13, NSMCE2,
CDC14A, ATP6V1A, ZFP36L1, RTKN2, ZNF43, NRP1, EPS8, PTBP3, MZT2A, MAPK9, HNRNPAB, DHX36, NME1, ZDHHC7, TRPM7, CERS6, MACROD1, RPS27, NCAPG2, TPST1, VGLL4, FAM193A, NQO1, KLHDC10, HELZ,
KCTD13, PTPRK, ILF3, RSF1, PEX26, PUS7, ZNF106, ACTN4, RPS18, RPL11, RAD51C, FBH1, INTS2, ATXN10, CUX1, MAPKAP1, HYOU1, SMAD3, UBE4A, RPS23, CDYL2, CFAP97D1, UBL4A, MYO5C, PPP4R3A,
PPIB, TMEM184C, EPB41L5, PSD3, PROC, ZNF516, VTI1A, HYCC2, WWC2, FTH1, ZNF609, ENAH, YY1, TMEM260, SESN1, MAGI3, R3HDM1, TPD52, MSH3, PRKCA, EIF4E, HSPA8, ATXN7L3B, REV3L, SMCHD1,
SIDT1, DENND1A, JAK1, KIF5B, CAPNS1, ARB2A, SRRM2, FYCO1, CALR, CLIP1, CBFA2T3, LMX1B, RPS19, TMEM131, MAX, PCNX1, LRIF1, TBL1X, CTNND2, NIBAN2, ROCK2, PDZRN3, GNPDA1, CLTC, WDR44,
RFX7, MCM4, DCTN2, SLC44A2, NKTR, TMEM64, FAM177A1, ABL1, TEX14, PHC3, COX8A, CBX5, FANCA, MDM2, CLTB, ZMYND8, PA2G4, AQR, CHMP1A, GAPDH, ACBD6, LOC112694756, CYRIB, DHX9, SH3D19,
NEDD4, ARFGEF3, CYB561, RALGAPA2, HACL2, BRI3BP, GPHN, PLEC, CCT4, MARK2, XRCC5, RPL27A, MRPS27, TUBA1B, RPSA, SPIDR, DNAJC2, SYTL2, PPP3CA, ITPRID2, ACBD3, ZCCHC7, TTC3, GNAS, CXXC5,
SPNS1, NIPBL, FANCC, POLK, SHISA9, RPS6, GFUS, CREB1, ACTG1, ERBB4, PSMA7, PSMD6, PLCB1, PKM, RMND5B, CLU, ESR1, TUT7, CENPP, ARPC2, TAF3, PDXDC1, PWWP2A, STARD10, B2M,
SNRPC, DHX37, MACF1, PTPN3, EIF3H, SERPINH1, GART, ERMP1, COPA, SNX13, PHF20, BCL2L1, AHCYL1, KNOP1, GNB1, MYOF, PARN, MORF4L1, RPL10A, URI1, ATP2A2, GLO1, BRIP1, FBXO9, ARFGEF1,
SETD5, SSR1, WDFY2, CEP350, RALGPS2, METTL16, STX16, SEC61A1, KAT6A, NAP1L1, MYL12B, SKA2, CLDN7, MPHOSPH9, TIAL1, RDX, TAOK1, ZC3H13, CBX3, SF3B2, RPL12, GSE1, HDLBP, RPL6, ABCF2,
BAZ1A, RBPMS, COPB1, MLXIP, ITFG1, PALS1, PKN2, DDX3X, PHB1, IQGAP1, HACD2, SPIRE1, RAB7A, DLG1, ELOF1, DIAPH2, ZZZ3, RTN4, NCBP3, WWC1, ASAP2, GALNT6, TM7SF2, BRWD1, MCRS1,
CNOT10, ABL2, WNK1, ABCC1, SMARCA4, SIKE1, LARS2, COX5A, CSE1L, EML4, RPL36, LATS1, TNFRSF12A, FLNA, USP48, SLC38A9, ZNF148, EIF5B, LRSAM1, ATP5F1E, CDK12, NHERF1, IFI6, RSL1D1, RSL24D1,
VSIG10, SMC4, BTBD9, HIPK2, YEATS2, SVIL, FAF2, VHL, RPLP0, ABHD11, PPP1CC, SLC6A4, LRP1B, ABHD2, IPO4, CD276, HNRNPUL1, SYNCRIP, NSD1, NUP210, PHACTR2, TMBIM6, KTN1, KRT8, RPL9,
B3GALNT2, DYNC2I2, RAD23B, PPP2R2C, TUBB, PURA, DOCK10, NDUFAF6, MYO5A, UBN1, ANO6, PSMD4, HMGB1, SLC52A2, NEO1, ZNF217, SSBP2, ZC3H4, KIF2A, HIRA, TTC27, RTN4RL1, KITLG, ADAMTS19, CDC42EP4,
WWP1, DNAJC5, PXDN, EMC10, USP34, RPS17, TPI1, REPS1, ACTR2, EFNA5, TMTC2, CCND1, ZNF141, ARTN, CDC42BPA, DDAH1, POTEF, PRR12, RPS20, TRIM33, CALM1, KMT2A, MARCHF9, FARP1, CDC42BPB,
DEK, PRKDC, KPNB1, H2AZ1, RNF103-CHMP3, RAB22A, TP53, RBBP6, MYBL2, ESYT2, CAPN8, CAMK1D, FGD4, IER5L, DIDO1, BAZ1B, TMEM87B, ATIC, DTNA, CELF1, RPS14, UBE2Z, HNRNPU, MECP2, TOMM70,
SRGAP1, BRD2, YWHAB, PDZD8, ENSA, BIRC6, FLNB, CSTPP1, KRT18, RPL7A, SUCLG2, SDCCAG8, PCSK6, SPECC1, SESTD1, DNAJB1, ADNP, RPL35, RBM15, HS6ST3, MAN1A2, BRAF, SMIM44, ATXN7, AGAP1,
DST, NHSL1, RARS1, TRIM24, BMP7, COP1, YME1L1, RBM3, MDH1, DDX6, SERINC3, HNRNPC, NR6A1, ARID1A, PAPOLA, SEPTIN7, HSP90AA1, AURKAIP1, XRN1, PCDHB16, DDX1, COX7C, PRRC2C, BCAS2, AGR2,
MARCHF7, MDK, EP400, EPS15L1, GIPC1, BMPR1A, EIF2AK2, ZNF292, GNL2, SNTB2, CAMSAP2, SETD2, LGALS3BP, GATA3, UBQLN1, PSME4, NINL, ANKIB1, PFDN4, BRCA1, TMEM120B, XKR6, RAB18

Down-regulated or lower (500):
COL18A1, CA12, HMGB2, CFAP44, LIN52, OSGIN2, SLC4A10, KIF4A, R3HDM2, UBTF, SCUBE2, ZBTB10, CSRP1, ATG4B, POLR2A, RPN1, IGFBP5, ETFA, SGCG, BCAS3, KDM4A, TM9SF4, RACK1, BTBD3, MAP2K2,
FRYL, TPBG, TUBB4B, GNAQ, GSTO2, PDLIM5, PIAS1, TSTD1, SERGEF, PDSS2, TMC4, RAP1GDS1, MASTL, PCGF3, RBM33, TRIQK, MEIS1, RNF115, TTC19, MAP3K1, PIP5K1A, SFI1, NOP53, BLTP1, PARD6B,
GREB1, SGO1, ATP6V1E1, WIPF1, VMP1, FUT8, RABGAP1, SLC39A9, RGS6, KATNIP, SLC27A4, ERCC3, TFF3, MRTFA, CTR9, SPPL3, H4C3, ATP5MC2, PER3, SPATA7, ITGB5, BBS4, WAC, YY1AP1, HSD17B4,
WDSUB1, KDM6A, ERBB3, DPY19L4, LDLRAD3, LRP11, CELSR2, SAP130, NPAS3, EXT1, SYNE2, RAPGEF1, IGSF1, TENM3, RPL34, SLC25A36, STARD13, DDX46, TOP6BL, SMG5, EZH1, SMG1, CLSTN1, RPTOR, ZNF638,
NR2C2, ABCA12, CAMKMT, TJP1, MAML3, HDGFL3, CTTNBP2NL, PRAG1, FRMD5, ERCC6L2, SLC39A6, DHCR24, BPTF, TRAPPC9, BASP1, SPTBN2, P2RX4, SCD, ABCA5, NAALADL2, TOM1L2, TYW1B, VKORC1L1, SULF1, PAWR,
CYFIP1, NDE1, MAP3K2, RPL3, UNK, EIF3E, PTMS, ATRNL1, SMC5, ITSN1, RETREG3, VPS13C, MDM4, GALC, ZER1, RFX3, TRIM65, NTN1, SRGAP2, MYBL1, BTG1, MTDH, FOXO1, RABGAP1L, PCNT,
MTG2, IPO9, TMPRSS4, RTF2, CDK4, INPP4B, PLXNA4, SEZ6L2, PAFAH1B1, EPC2, ATOSA, PSEN1, PACS1, CDK17, SLC2A10, MLPH, ELP2, SRPK1, THSD4, JARID2, TAF1, INSIG1, DPH6, TFF1, DSCAM,
INTS14, RNGTT, TRMT2B, MGMT, SEMA3C, PDE8A, XRCC6, HIF1A, MSH6, HMGN1, UBXN7, DIAPH1, LPCAT1, GATAD2A, ADGRG6, CHD7, TSPAN15, SMURF1, SMG7, EIF3D, GNA14, TET2, XYLB, SLC24A3, LDLR,
MBTD1, MARVELD3, SULF2, SAFB, PLK2, EVL, AHNAK, ERC1, ADGRV1, ELAVL1, LTBP1, ACLY, PUM1, MISP, FZR1, CNKSR3, MROH1, PARG, SDK1, TMCC1, IER3, TBC1D9, ANKRD17, ETF1, DEPTOR,
PBX3, ITPR2, MON2, CRYBG1, TUBD1, NCOR1, PPP2R5C, GON4L, CLIC4, SCARB2, LRMDA, BAG6, SETX, TMEM164, ARID4A, RAPH1, CD24, RAP2C, SENP5, WASHC5, MACROD2, CLIC1, LYPD6B, ASXL1, ICA1,
SLC1A5, TTC28, BCAS1, LRBA, RNF26, CDK8, PRR11, TMEM150C, SATB2, STAM2, XPR1, PLEKHA6, HIVEP3, RHEB, PRRC2A, TRIP12, AKAP10, TLK2, GNA13, PMEPA1, BOD1L1, BICD1, MED13, PPM1A, RAB3GAP2,
MIS18BP1, NRDC, ADCK1, INSR, RBM39, ZHX2, ZBTB7A, PIK3C2A, MUC16, RAD51B, NRBP1, CHD6, KDM5C, DGKH, THOC2, DNASE2, PLXDC2, CRY1, ZFP36L2, WIPI1, LARGE1, SIPA1L1, PPP4R3B, GABPB2, SRSF9,
GLG1, SFPQ, GRIK5, YAP1, ANAPC16, DCAF5, NR3C1, SENP7, TRAPPC10, GFRA1, WDFY1, APBB2, NCOA3, SACK1B, SH3BP4, CACNA1C, ZNF346, USP25, LY6E, KMT2C, CCNA2, PIK3CB, UBR1, DCXR, CADPS2,
IDH2, MND1, RPLP1, KCNK5, RC3H1, SRSF10, COPE, EYA3, ODR4, PCED1B, PLOD2, STAT1, USP32, NXNL2, DLC1, HP1BP3, MVD, HECTD4, OPA3, CHD1L, CENPF, GOLGB1, ARMH4, ZBTB1, SMYD3,
TK1, KATNBL1, TLK1, COG8, PPIF, HECTD1, TAF15, UNKL, AKAP8L, FERMT2, SHANK2, SLC25A25, TBCD, TRA2A, KBTBD2, TANC2, LEMD2, PRKCH, NOS1AP, SIL1, MYB, RPL23A, PRDM2, ATXN2, CDC73,
ANK3, S100A10, EPHA4, PRICKLE2, DTNB, IP6K2, XBP1, SREBF1, RPL8, SPPL2A, PKIB, FER, UBE2L3, H2AJ, PATJ, NECTIN2, SSR4, PCLO, PDE7A, PRPF40A, DPM1, MED12L, PTGES3, TAC4, PCBP2,
LARP4B, DTWD2, TNRC6A, TAB2, PPP1R13L, TAX1BP1, PLD3, CMTM4, VPS13B, NECAB1, DGKD, PRKCE, EIF2S1, LMNA, SPAG9, MAP4K4, SUGP2, MALRD1, RNF130, SYTL4, UBE2D2, PCBD2, IFT122, ZFAND3, TBL1XR1,
KDELR2, CCT3, RPS11, ST6GALNAC2, DCAF7, SPICE1, UBR5, LLGL2, STMN1, ELAPOR1, MDGA2, BLZF1, CRIM1, APOD, TSC22D2, RPRD2, STK24, DEGS2, SS18L1, PFKP, TRIM28, UBE2B, CDKL1, MAPK1IP1L, SERP1,
PKP4, CKAP5, GPHRA, IGSF3, FBXL17, DSPP, MED12, BLTP2, VPS72, TDRKH, AACS, FDPS, EEIG1, VPS13A, WSB1, ELOVL6, TSEN54, IRS1, DHRS7B, COX6C, TMEM9, UBE2E2, PIEZO1, TPR, PPP6R3,
LAPTM4A, APTX, BAG3, PRLR, SLC39A11, CST3, AMZ1, MAP3K3, CDV3, TSPAN31, ESRP1, ERCC8, CPLANE1, EIF4EBP2, MACC1, NR2F2, CDC123, RAB3GAP1, TMPO, NRIP1, OGA, IST1, LTBP3, MAP3K5, MBTPS1

Gene set: MCF7 LENALIDOMIDE 1ΜM 24H
